Organism: Homo sapiens
Source: Enrichr library Drug Perturbations from GEO 2014 (part 3 of 3)
Set type: genes differentially expressed after treatment with a drug or compound
Resource: http://www.ncbi.nlm.nih.gov/geo/

Up-regulated or higher, continued:
231356_AT, TRMT1L, LUZP1, LINC00520, CCR3, SAP30, TMEM139, MCL1, CYP46A1, BC031228, CLN6, PLAUR, BF223370, COL14A1, TMEM154, BC034325, THAP5, BC034941, LOC731157, AF147347, BF940192, SFPQ, NANOS1, AW206465, HDGFL3,
FREM1, 215811_AT, RALGPS2, EHF, JPH4, ENTPD3, AL049443, YIPF5, 217708_X_AT, MDN1, AA860272, BC042091, BC037883, MBD2, DES, GSTCD, PDLIM5, AW612461, AK025152, PSG1, AKR1D1, IGSF22, ENPP2, AL157445, MIR214,
237885_AT, FAM161A, OBSCN-AS1, QRSL1, TLR10, DEGS1, LOC340340, SIN3A, CSF2RB, BF195737, RBM33, OR8D1, HIF3A, MID1IP1, IGF2BP2-AS1, BMPR2, SSPN, SACK1A, ITPKB, IKBKB, DIDO1, 1553398_AT, RUNX1T1, LOC100292909, ZNF765,
RASSF8, AF317590, MLF1, AZU1, CCDC38, 238098_AT, MS4A6E, TSPY1, AK074440, LLGL1, FAM234B, RBPJ, H38635, GJB2, KALRN, BE502965, IGHA1, TAS2R41, 1556589_AT, PDE5A, UGT3A1, PDZD2, PPP6C, TNXB, TPPP,
HLF, PROX1, DOCK5, LOC728485, RBM48, FBN1, BE892293, RRAGC, GRID1-AS1, CD44, H12055, DKK2, AW963995, CEP68, ESPN, MACF1, SRGAP3, MYRFL, CCL16, AA228366, LOC727930, REEP1, AK091177, LOC100506621, TGS1,
ANP32A-IT1, COIL, NR1D1, COX10, CYP4V2, RAD51B, AI290807, AI733130, GREB1L, SPACA1, GZMH, AKAP19, 1560137_AT, AL117552, MEIS2, AW025766, HINT1, FAM218A, AL038725, 237809_AT, AW296971, FTX, SIK3, CLCA2, AF090887,
BG111636, RTKN2, IGF2BP2, REL, AK000795, CROT, GSTA3, BC040475, PPIL3, ELAVL3, PHF2, CDKAL1, MAP10, CSRNP2, GSAP, CASP10, TRAF5, 220882_AT, LOC100290278, F2RL2, LRRC38, CA444630, BC038569, AI092013, HUS1,
LOC646903, KIR2DL4, HSPB6, AW298101, MEGF10, AL050185, AK000798, 241175_AT, HDLBP, LSM14B, VWA3B, ANO5, TMEM161B, SENP6, TTBK2, AI433468, AL110175, ZSCAN1, AF130074, AI611074, BC042591, MICOS10, LOC340178, TXNDC8, AQP4-AS1,
LOC100507164, SH3BP4, UBXN2A, AK024900, 239690_AT, ARMCX4, LOC728175, MIER1, LOC100505644, SVIP, U29111, 216553_X_AT, BG289838, SLC30A10, ZNF397, RAP2A, BC029471, IFNB1, HOXD1, BG288330, CNOT6L, HEATR9, TSFM, AL109791, ST6GALNAC3,
MTPN, AL050072, AASDHPPT, AF131788, PRKACA, BC043011, SCYL3, AI335004, SBNO1, KRT19P2, AL137313, FCER1G, LRRCC1, GLI3, CYRIB, PLEKHA3, W67993, RPRD2, BRWD1-AS1, 241958_AT, EXTL3, PRTFDC1, AI760944, FTCDNL1, AV657587,
AK025325, RRAS2, ERLIN1, CCNG2, MXD3, GNAI1, IGKC, PRKD3, CCR1, ACTN2, RIPOR2, AI307430, AI079520, AI342668, BRD8, TRIM47, DMPK, LOC100294337, GABBR1, COL4A3, AA642418, AL049377, IQGAP2, TATDN3, MGC42157,
HERC2P9, BF942043, AL157460, 227603_AT, EVI5, GLS, SCRN2, KIF3C, CLMN, EIF4G3, NIBAN1, COPG2, SENP7, TPCN2, AQP10, AU147267, BC034301, GABRA5, POLR2J2, BE669479, RNLS, CDC42BPG, BQ446762, BC041918, KIAA1143,
VWF, MYCNOS, TTBK1, ANKS1B, AL049251, ACP3, DNAJC15, KLF7, SART3, N4BP1, BC039511, GGCX, ZNF780A, BF435124, AI928355, RFFL, LAMA2, LOC652346, PPIL4, ASB8, AK024558, AK025332, LINC00294, NCOA1, KCNS2,
AK024135, CUL4B, RMND5A, HPS3, AA082707, PTPN3, AW182938, CNOT12, GOT1L1, ANLN, SLC7A11, AI366965, BF062399, 208154_AT, HOXA13, AKNA, PRMT9, AGFG2, MED12L, SEMG2, BEST4, CCDC40, TUFT1, 240170_AT, ZER1,
AL050029, CMTM4, AW451645, DHRS11, PDCD6, MAT2B, IGLJ3, MPZL2, IGFBP1, PDGFC, AI161428, MAP3K5, AI955765, FKBP1A, AI023795, BF591615, TRMT13, SLC39A12, GUCY1B2, 227663_AT, DOCK6, TIMP3, LOC100286922, CEP41, PPM1B,
AI703186, DCTN2, DUSP10, HBA2, BC036583, MED17, CFAP44, AL833199, BC035326, ATP6V0C, AU147405, AK024173, PLXDC1, BC031975, IL20RA, ETNK1, T68304, BC043231, ST7, AL162006, NPY4R, TNFSF10, POLH, AF085980, SLC6A19,
APOBEC3F, TAF3, AW663668, 239639_AT, PANK3, AU147091, BC039672, AL137625, LGR6, PARD3B, BET1, HRH4, MTMR7, PDE1A, AL049919, AA262691, GABARAPL3, NFAT5, ABHD3, BF589138, FKTN, MYADML2, 237650_AT, 235746_S_AT, AF143885,
TPTE, HNRNPA2B1, TRUB1, EML4, AI277300, MAP2K7, BE503598, ACOX1, PER1, AI637841, AF085950, AW605424, AW369248, AF086019, EPHX4, FAM135B, BF516341, PIWIL2, AU145981, VEGFC, AI989571, CHD6, HSF5, BC040913, BC040838,
ZNF512, CROCCP3, AA776723, AW070342, FLJ90680, RASIP1, THSD7A, FBXO38, AL534992, ANAPC5, RNF145, INTS6, LOC100509639, SASH1, FLJ23519, CCSAP, LIMD1, SESN3, YY1, BF028392, ZNF836, PANK2, TC2N, KRAS, 237199_AT,
AK095699, PLD1, ASPH, AF130056, 220857_AT, MTMR1, XCL1, LOC100506030, AW451785, ZSCAN20, AKTIP, TMEM132B, ZDHHC17, SLITRK6, 236242_AT, TOP6BL, PDS5B, MGST1, AV705803, AF130051, SH3GL3, EP300, CLCNKB, EDEM3, AI589896,
GPER1, CATSPERT, TSPAN2, COPB2, SLC43A3, BC039534, AA824292, HYMAI, CA442342, ADGRG7, 238299_AT, CLDN10, FLJ13224, N45312, CFTR, ASCL1, SLC4A7, PSMD6, ATP1B4, SLAMF8, AI190291, R38633, AL512701, ATP2B2, FCGRT,
WDHD1, AK026273, SSR4P1, HPYR1, KRT9, FBXO3, TNC, SPPL3, LOC100286993, RDX, ZC3H13, ZIM2, BC034806, AK025239, KYAT3, MEF2D, POLI, AK024187, FRY, W89022, CRTAC1, KIF2A, PLA2G2A, ATP6V1H, AW979271,
KIF23, SLC49A4, SH3BP2, AL390143, AI758330, MYO5A, PDYN, AF086256, C8ORF66, BU729294, MYH8, RNF157, AL832096, GML, BC034639, CCDC66, HSF2BP, SFTPA2, LOC100507186, CNDP1, PCDH18, AW294061, CDKN2B, UBA5, RASA1,
AF054830, AI798924, ARHGAP29, ARL4C, ADCY2, LOC100505650, SSR3, U50277, KLHL4, TFEB, SYCE2, TENT5D, AI810826, TACO1, AI741597, BC040912, AI821726, B3GALT5-AS1, DBT, SF3A2, AL832994, X53943, BG433088, SNX30, DGKG,
SEMA4B, AW204608, 241079_AT, AF086400, TRMO, CLASP1, T16451, LOC100505564, BC015844, AW243457, CHRDL1, LRIG2, UBA6, AL109688, TASOR, AW469777, PDZD7, BAG4, BCAN, AL137435, BHLHE22, BC031022, SHC4, LOC100129550, PHLDB1,
RARB, AI125338, AK027069, BG485129, BE178502, BC039328, AF085981, 230074_S_AT, AF131782, OBI1, RHEB, ADIRF-AS1, BC017431, NBN, BF115815, AK056973, SNAP25, GARNL3, BE463757, TM9SF3, AW028823, TFCP2, AK026725, PIAS2, PBRM1,
AL157439, PATZ1, CCDC190, STON2, LOC100505876, AL042660, WHR1, BC003532, AKNAD1, COL27A1, AI939518, LOC440570, RFNG, NUP62, RERE, FLI1, BE156563, 240852_AT, AI340002, ZNF302, DDX46, ZNF608, AA085906, ID2, TNRC18,
NOD2, LOC285857, TMEM74, SRGN, LOC100505600, CTTNBP2NL, CCDC140, MPHOSPH9, DUSP8, TPD52, ALKBH1, AI423933, RTL5, PDE7A, OCLM, KRT38, LINC02871, FAM135A, MDM2, AK094546, CDH17, NECTIN3, MISFA, SAV1, BC043237,
GABRA3, C9orf85, AL049987, AK022239, DNAH6, MALSU1, BM664532, ATOSB, TSNAX-DISC1, CAPRIN2, AHR, COL6A1, ZXDC, 240529_AT, FBXW10, PKD1P1, AU147295, AA504249, ARX, AU145361, GTPBP10, TPTE2P1, 241514_AT, PARD6G, TRIM61,
SWT1, AL831906, AW293189, LOC100507620, LOC441528, CHD9, AI684450, NUDT21, TARDBP, ATF7, 1556743_AT, AGO4, DIAPH2-AS1, GRIA2, CTAGE1, FMO6P, LINC02210, 1557192_AT, AI139993, H40696, ATP6V0A1, AW665278, BM680082, SPECC1, SLC16A1,
AW205775, AI733037, U00944, VSIG1, MAFF, TM2D1, CHMP4B, VWA5A, KLHL24, AI521883, 241012_AT, SERTAD4, FGD4, AL040222, HSP90B1, IPMK, NPEPL1, CNOT3, ADGRG2, AL119189, CDK19, SLC35B3, BMX, AI800998, AK025919,
LRRIQ3, CMTM2, AW513652, AGTR1, FAM107B, STAM2, SUDS3, AL047534, SIRT4, ZC2HC1A, PGP, COMMD9, AW573124, DLST, LGI1, AI097501, HOXB4, BF724621, TSPOAP1-AS1, LOC100288447, BE220224, AW025980, GPRASP3, AI598222, CCP110,
BC029602, PIEZO2, BCKDHB, LRRC39, VAT1L, ZNF652, ASH1L-AS1, MAZ, WIPI2, AW136457, D60432, ELSPBP1, SMARCA1, NEK1, T97999, PBX3, EPHA10, THAP9, AKAP7, PRKACB, CSDC2, AW444555, EGFR, FKBP15, KIDINS220,
BE674309, 241090_AT, BC035160, AKAP6, CNBD2, 225714_S_AT, BE551169, AU159446, AW500340, SEMA4G, IGLV3-19, SPATA31E1, SEPTIN3, LOC100506123, 237240_AT, BC028591, PMS2CL, ATP23, BC040325, LOC100287249, HIVEP2, FETUB, AK093884, S1PR3, R80390,
RUFY2, AL832616, SERGEF, AL117559, LOC147791, 236003_X_AT, CLEC2D, ADAMTS6, SNCAIP-AS3, PARL, TFPI, TP53TG5, AI912179, XTBD1, SLC17A5, VGF, KCNJ1, ZNF506, ARMC2, GUCA1C, PGK1, CYBRD1, BC035642, SYNPO2L, 230293_AT,
ABHD18, CUL4A, NCR1, ZNF557, NSD1, MCTS1, CREM, LOC574538, BC015443, SLC4A4, ZNF326, ST8SIA3, KCP, TMF1, SCYL2, AB062477, CAPN7, SLC16A4, MAP3K14, MARVELD3, T23546, BE326219, RRH, QKI, KDM5A,
BC042892, LCA5, ZNF3, BC038549, PWWP3B, BI052176, DTHD1, FGF12, N35099, HEPACAM, AA721040, TRAM2, SPG7, ELF5, NHSL3, AAK1, ZBED10P, ZNF624, BCL10, PURPL, MFNG, TAF9B, OR1C1, SNORD89, AI970485,
TRIM29, ZC4H2, NUDT19, AA034209, EFHC1, SAPCD1, LOXL1-AS1, NPHS2, UPF3B, ABCG1, TMEM47, FLOT1, SH3PXD2A-AS1, ZNF10, DLEU7, TSLIG3A, CNPY3, KCNMB4, 242376_AT, YPEL2, ROR1, FBXW10B, BCL11A, PPP1R12A, MT1M,
CDK2, OSER1, BC041949, RNMT, GIMAP8, FASTKD2, CEP44, PARVA, CCDC85A, MAP6, COG3, CFL2, SRSF11, 240813_AT, LCT, GSK3B, GOLGA6A, PRELID3A, MKI67, CUL7, CEACAM7, MYCBPAP, PEX12, ASTN2, CIT,
SCLT1, COTL1, CDC20B, DLGAP4, FBXL3, PCNX2, BC041845, AF086283, AF091526, MTO1, AK021836, AW301313, FLJ44342, MCM3AP, ELOA3P, CCDC178, MIDN, PHLDA1, 226231_AT, ASB12, SCN3B, BC033643, BF725688, LOC100289090, NCBP3,
CSNK1A1P1, SLC8A2, AK055572, FRRS1L, SCN10A, IGSF3, LOC100506858, CLP1, BC038529, MIR124-2HG, NAPB, 217038_AT, SEC24B-AS1, AI733144, PRH2, AW271958, KIRREL1, GRHL1, AL080082, MIAT, ENC1, EXPH5, CENPK, APPL2, AW249714,
LTBP2, GPC4, RETREG1, H17657, AW974642, CILK1, MPP7, UROD, VNN1, HTR3A, TMOD3, ITGBL1, TRIM2, ENTPD5, ZMYND8, 244464_AT, MMD, BF432065, PCSK2, PHKG2, MEF2A, W80457, BC041869, LOC613266, IL21R,
MROH2A, BF739841, BEX4, 228623_AT, ADAMTS18, BC038730, 242008_AT, R02328, AK090412, 243134_AT, N4BP2, AK024924, AI950319, C2CD5, ITPR2, LHX3, MIR570HG, PTPRE, SPHKAP, TRPM1, HIBADH, AV661977, LOC100506037, LCORL, AEBP2,
PCDH10, ZNF30, DAPK1, AK024988, PSIP1, AL079294, RNF170, AF086355, C6orf147, KCNJ2, SLC35A3, ZHX2, BC038196, BC035158, SF3B6, EMP1, LOC100507390, HIVEP1, LOC728716, PRDM10, CCNK, ATG4B, LOC202181, PFDN6, CCDC122,
AMER2, AA001865, KCNQ5, SPATA6, HOXC11, C9orf57, GPD1, FRMD4A, GRIN2D, RAB6B, T57776, LOC100128416, ZNF598, AL049387, HBEGF, WDR47, SSUH2, HEATR5B, CSPP1, PDPK1, TMEM272, LRRC8C, IGSF5, AA781731, PCDHA3,
CAMSAP1, AF147400, BC015376, LARP1B, ANKRD30BP3, AL512721, GNAO1, HMGCLL1, PTPRR, LOC100289508, ABCA1, MTX3, BQ219651, GNG2, TNFSF18, TBX3, ORF1, LINC01550, GNPDA2, HTR1B, AK025378, AA868729, 244375_AT, GLYR1, TRPC1,
PFKFB2, AA504245, NACA, SOX6, HRK, AW292657, AI308176, PRR14L, GCSAM, TEX26, ANKEF1, WSB2, OLFM1, ANKRD10, HOOK3, NUDT13, DLX6, ZBTB10, GOLIM4, 217569_X_AT, PTH2R, AA398740, AI950472, BE349858, AU146983,
YPEL3, KRT6C, FLJ31958, AK000023, TPPP2, AF519622, CFAP54, STAU2, MRPL47, STARD4, DCP2, ZNF44, ADAM12, BE295812, SOX8, ADGRV1, AA908951, LINC01599, KPNA4, BEND4, PRKAB2, TOM1L1, TMEM53, ITGB1, BF725383,
NUMA1, ZBTB6, SH2B3, FAM124A, BC017982, MCM6, CCDC68, NXPE3, AI184127, AFTPH, TRIM59, BC043558, AI255029, PKIA, AA708470, STRN3, LOC286154, AK025156, MIS18BP1, OVOS2P, AI653960, FCHO2, BNIP1, BQ017910, AW296303,
ELK1, SPMIP10, MCM10, LINC01620, TRIM42, OGG1, SPRR1A, LZIC, AW242299, RPL15, AI694499, AK024561, AI760776, AF332225, TLK1, DDX52, AL050123, PAK6, AJ275413, TMEM177, RUSC1-AS1, LOC728392, MTHFR, BE220584, MIR9-3HG,
DENR, AL833742, TRIM38, SMG6, NPL, FIBIN, LOC286071, AK026459, AI631029, PNISR, COL12A1, AL137635, LOC57399, CNBD1, BF057089, GRHL3, KLRD1, GANC, XPR1, RICTOR, GLT1D1, SEC14L3, AKAP17A, MYOZ1, BE674989,
ENAH, LINC00174, ISG20L2, BF513789, PEX5L, EDN1, AK021831, LOC338694, SC5D, MMP19, GRIA3, ATG4A, BLOC1S5, SMC6, PPP2R1B, CASC2, SLC17A1, SLC38A9, ZNF286A, IL17A, PPM1A, AF219140, TTN, SSX4B, LOC349160,
PCNX1, TMEM223, RNF19B, TCF7L2, SPON1, CDH11, AK025180, AL122040, LAMP2, IGLV1-40, AI970367, BU626388, RPL10L, AL162040, BF433975, MAGEE2, BF115316, LOC646484, 216577_AT, LYRM7, ADGRL3, IFNG, SPTBN4, CLDN18, N53978,
KLHL7, FAM169A, ZC3H12A, ALPP, PNPLA4, BI668873, AI478264, LMAN1, BC042523, 241633_X_AT, AA001287, FCER2, PATL1, SH3BGRL2, DLX1, ADH1A, 243701_AT, MS4A6A, AI697714, AV700385, AI268846, TMEM65, ACTB, BF724902, SHANK2,
ADAMTS2, DYNLT2, CDK3, EFR3B, TANK, SIGLEC10, TLL1, LOC219688, AI588966, AKAP5, HDAC9, AU156746, AI452799, LOC389831, AK024615, SNX12, MED1, PRPF18, SLC22A12, PPP1R21, AI808120, ARID3A, CYP4A22, AW452419, W03242,
EDNRB, DZANK1, LRPPRC, RLBP1, EHBP1L1, TDH, CCDC159, NR6A1, ERV3-2, 229188_S_AT, FNBP1, MAN2A1, BICRA, DTWD1, EVL, FYB1, CRISPLD1, BC033565, LOC644794, MUC12, MUC4, AA007423, AA748423, BU683708, CASP3,
1564129_A_AT, AW293315, PTBP2, SERPINE1, SLC10A2, PIP5K1A, IZUMO4, AGXT2, AA760860, DCHS1, PER2, TAF4, 208061_AT, SAMD4A, ANGPTL4, MTMR2, CYLD, SLFNL1-AS1, PINK1, GRB10, 215551_AT, RAB11FIP3, CCNA2, MEX3C, AL389977,
POU2AF1, MCF2L, FKBP4, VWA5B1, BC040327, BC028845, SNX19, TMEM131L, ZNF33B, TJP2, DTD2, PRAC1, EFCAB10, GOPC, LOC100130264, AA866199, AB051438, LOC100130278, AA004300, AL117447, MYH2, SOX13, AW517148, 214964_AT, SYNJ2,
CBL, AKAP12, LOC100129858, PTPRJ, PPP1R8, SMPD1, TAPBP, NAP1L2, UBN2, SCAF11, NDUFA2, AI733442, MAP1A, BC041933, AW151660, AI660254, VESTAR, 237604_AT, LATS2, AK022100, AF288406, AU148006, ZNF507, SNED1, AW341473,
LOC440149, CLEC7A, TMEM50B, DRAM1, CD47, CDX4, LOC374443, 1553356_AT, LOC100506266, FOXR1, AK023800, PRO2958, SPRED2, DAZ4, MZT1, MKNK2, DEFB106B, H1-0, AK092802, SYN2, BC040595, BC039330, FBXW11, DEPDC4, RFX3,
TANC1, MIB1, BC015783, LOC51145, ADPRM, 1561181_AT, FCGBP, SOCS5, NCOA2, W86659, AI809536, GRIP1, STAU2-AS1, BC019875, OR1A1, MOBP, OR2H2, LOC100506948, FLRT2, CEACAM8, BF592842, FRG1BP, ADD3, LARP4, WWTR1,
NRAP, LOC100132005, AF113689, DRAM2, GTF3C5, BNIP2, LPP, MFAP3L, WWOX, NR2F1-AS1, SLC1A2, TPTE2P6, NADSYN1, ATG12, ARID1A, POLR1HASP, BPNT2, BC043293, MAP3K2, BTBD8, R49295, OPTN, PELI2, ITPR1, CD274,
SACK1C, CCDC8, LOC285501, LINC01618, WIPF3, BC016627, OCRL, TMEM231, 242978_X_AT, CLN8, CBX4, KLHL20, CD83, BG025063, ZBTB46, OR51B5, AU147500, TEX9, LAIR1, BC007236, CCL25, AW976631, KIF13A, CASP1, PPIG,
SLC9A9, 236628_AT, OSBPL5, 229952_AT, AU146924, AI401535, LOC100507060, SRRM2, LOC100240735, WWC2, TMPO, GATAD2B, PRCD, BC029472, CCPG1, AI028528, FANCD2, AF138861, BU754431, IRF4, FATE1, NPNT, AL049310, 241020_AT, AV699781,
LTB, TRIM45, TLN1, CENPO, SETMAR, APP, CCDC82, WSCD1, T78613, AI871160, CRYZL1, PLEKHF2, AL137425, AW975272, GOSR2, LEPR, AA058578, ARHGAP11A, SLC39A9, CEP192, CENPN, SRGAP1, CST7, TRADD, AK025009,
LOC440900, TIGD3, AMDHD1, BC040055, VN1R4, AU156189, AW975021, H1-7, SOS2, BE673886, BC006120, LOC100287017, FAM193A, SDR42E1, BC030617, WDR62, AA889976, MCC, SNAI3-AS1, FNDC3A, AW236797, NLRP1, APOE, ZC3H18, USP42,
AFG1L, AW836210, LINC00518, GPATCH8, 220898_AT, CD109, AL137309, MESD, FZD1, SNRPN, STK36, SLC38A1, UQCC1, WDR44, ZNF132, DACT1, AW512988, GPR37, ZNF614, SLC23A1, LOC100129309, PSMA3-AS1, AA137038, VSIG10, AL832406,
KCTD7, EPHA1, AA057585, POLK, AA905023, LOC100131354, HERC3, AW452656, AU145563, CDC50B, LOC100129637, LOC150005, RGPD6, ERI1, E2F8, CALML4, MSLN, AI186173, KCNJ2-AS1, COBL, SYNJ2BP, CABP4, TSC22D2, CEACAM3, AI655806,
KIF3A, LOC100506828, TP53I11, TRIQK, VHL, BF439240, NRP1, ALCAM, PAK3, AB062480, AA706282, RAB40A, HS6ST2, C8orf58, DLG2, AL833553, ATP8A1, AI763188, OSR2, TFAM, DISC1, LOC389834, LOC100505702, IL1RN, BIRC6,
MYRF, 216828_AT, IL16, ZNF750, AK074371, AF085947, R59908, FGFR2, MRPS18C, 229206_AT, MICALL1, PIKFYVE, CCL4, ANKRD40, BC040729, 230729_AT, SEPTIN8, AA740675, GBA2, RAPH1, ZNF572, MOV10L1, BF056209, CLCN5, TNFAIP8,
TXNDC2, AW771190, BQ006171, DCBLD2, LIFR, AI475680, MYOZ2, AK027253, H63394, GYPB, SOCS6, TAC4, MARCHF6, AW205474, N95440, H88339, AA938663, METTL25, AI522053, ERLN, PLA2G12A, TRIP10, AK026761, LOC728853, BCL6B,
OBSL1, SP140, MPZL3, LARGE1, NUDT4, LOC401321, GPR158, LOC100286895, AL049263, UBA1, AU159412, BF000176, RAB12, USP15, AA745978, FBXO6, BF938956, CSH2, 240443_AT, 239566_AT, AI335375, UNC5D, ARFGEF3, TAF1, BF435597,
EIF4EBP2, AA524123, BC033493, C9orf72, TENM3, 234401_AT, AK024994, IMMP1L, T90760, LOC100506713, TKTL1, AA535917, NEUROD2, PYROXD1, AI674685, BG541677, AF131779, R54203, 242741_X_AT, BF109370, COX6A1P2, BM510616, LOC730139, PHF20, BF221850,
UNK, HOXB2, AU145618, RBM18, BC041466, RPAIN, CACNA2D4, TMX4, AK026914, NOL4, GUSBP4, LINC00330, PIK3R4, EPB41L2, BF509211, EIF2S3, CNTNAP5, KNCN, DRC9, RPL23, AI188208, CA5BP1, TMED5, H96922, BORA,
MAGEC2, ETV6, BC019855, STK3, LPIN1, EPHA2, NIPSNAP2, RASL11B, GLIS1, BC038734, TMEM86A, AF222857, SMA4, BC020933, BC031319, HHIP, AW629387, HAUS3, AK025669, ZNF818P, LOC284080, TTC22, MTARC2, BC037349, MBD3L1,
E2F7, DEFA4, AI479277, ZNF616, BC022234, SUSD4, LHX2, AV707343, RAB8B, WDR11-DT, ANTXR2, SMUG1, RGS22, FAR2P1, AL137642, STEAP1, BLTP1, SLC9B1, GRPEL2, LOC100506122, ZBTB20, AA343057, ZSCAN26, ATP11C, ACACB,
RASSF3, LINC00685, ZNF430, CARMIL1, GPRC5B, ZNF775, HCN3, IRAK2, USP47, AI654208, FEZ2, USP25, DPYS, AGPS, VPS13C, PPIL6, ST20, NAV3, EPCIP-AS1, LCP2, CD3E, AW445200, RAB9A, LOC100507675, PLXNB1,
BRIP1, ABCC13, MIR30C2, BF061976, KRT37, AK000024, FBXO28, G2E3, ATP5PO, ZNF32-AS3, AU147125, APOLD1, NPFF, EPHB1, HGF, AI199398, SLC23A3, SIX3, NKX3-1, MKX, LOC100288194, BBX, HESX1, DEPP1, C1orf105,
MUM1, CEP76, ARHGEF12, ZBTB7C, POSTN, AI698731, KCND3, CYP2C9, PRKCA, FZD3, MEG3, SLC25A29, ME1, RNF187, FGFR3, AF116689, LOC100286921, ATP9A, SAP30L, METTL21A, SFXN3, LOC100507468, AV745243, RELL1, AF130075,
BMS1P1, XCL2, EDRF1, AW590838, ADAMTS19, ENPP3, RANBP2, PRY, TIMM10B, BC039388, AW057520, SCARNA15, ZNF354C, VWA3A, F2RL1, AI051950, LOC100505880, AXIN2, AP4E1, LRRC40, ZW10, TRHDE, AA974597, BC028053, KAZALD1,
NCKAP1, NHLRC3, LINC02873, ST7L, AI017540, MTRF1, SENCR, AK021509, PACS2, KRTAP4-11, LOC100506295, ANKRD37, BC008433, 221648_S_AT, EPSTI1, PCDHB13, TNPO1, 229351_AT, R61291, BC018460, XYLB, CSNK1A1, FMO1, RBPMS, CLASP2,
KATNBL1, ZNF275, SMYD2, LEAP2, BE467068, EPHA6, METTL9, AI939460, TAS2R40, ZFP36L1, PCDHB2, MPL, C18orf54, BF197274, SLC1A3, LINC01138, LOC100510697, AK023632, AA605090, CCDC71L, PAQR5, 222371_AT, LGALS8-AS1, GID4, GLCE,
GPR34, PRAMEF12, LOC730101, RGS18, HHEX, ATP6V1G2, DMXL2, ZNF79, PALM2AKAP2, TMEM204, SRC, AI341230, IQSEC1, BC039339, BF434539, NOC2L, NUTM2A-AS1, CDC42SE2, ERBB3, PLPP5, DUXAP10, 236566_AT, MME, RNF34, NCAM1,
PPP1R3E, TGFBR3, PAMR1, RPH3AL, AU148090, SHROOM4, TRAC, PEX6, AF086134, AF064804, TSC22D1, 244773_AT, AI638235, 238933_AT, BC041344, BF514007, BC039111, DLG3, EPHA8, LOC727820, UBR5, FAM241A, GKAP1, PIRT, AK001076,
MAGI2, STK33, MBNL1, BARD1, BTBD9, AK025194, NUP42, AL833227, NECTIN1, SCG5, LOC100131316, AL137596, PLXNC1, LOC100506497, 235123_AT, CDH7, SALL3, GPNMB, PIGO, AL157490, CABLES1, DNAJC10, IFT52, AA608834, BC007113,
FOXP2, AK024898, AK000454, POU4F1, AKAP11, PCDHB5, SPAM1, BRCA2, BF592957, ZDHHC18, BG401950, CYYR1, ENPP7, FGGY, AA228984, GIGYF2, CATSPERE, 241036_AT, KLHL26, ADAMTSL4, AI829721, PCDHGC4, NDUFC1, KIAA1217, PDZD8,
GLUD2, DAB2, TUBA1B, TRIM5, KCNK3, MGC34800, CACNG8, AK7, BF223935, NEK4, AA757273, POLR3A, U61086, HECW2, BE467383, CAPZA2, GPR52, AA977218, AI022066, BTRC, CPSF6, SNORA68, AK000802, AW249634, U53823,
237398_AT, AL833162, ZNF875, OTC, AI075804, BF723605, PILRA, AQP1, ZNF568, LOC283435, 240234_AT, BTN3A2, AI768895, LOC284242, EMP3, FAM186B, HDC, AV738585, C10orf53, RSPRY1, TTC9C, CLIC2, CCDC80, CECR2, AV711227,
PGM5-AS1, AU146901, AF085897, CARD16, FLCN, SLC8A1, ENTPD7, FLJ34521, BC014866, AW003140, SEMA6A, RBM26, AA532718, LOC728855, ETFRF1, ARHGAP20, LOC149086, ACAD10, SETD9, TTLL5, PYY2, 238629_X_AT, WDR72, AA687479, TIPRL,
RCVRN, AK023294, AMOT, ULK2, BG290999, LINC00221, ABHD10, DCAF17, POGLUT3, IKZF1, SLC26A8, FAM167A-AS1, AL833155, AF222858, HELLS, OTUD1, PRR30, CEP43, BC042472, BG721449, AI338705, LOC100286909, ZBED8, CAST, GYG2,
PRPF39, LOC554174, AI051247, NRK, KLRA1P, GP2, ANKRD31, PHF11, SGMS2, VAV3, CCNL1, NRXN3, GEMIN8

Gene set: estradiol homo sapiens gpl570 gds3283 chdir
Study: GDS3283
